CPC013 PC3 6H-s1174-10.0
Homo sapiens, Enrichr library LINCS L1000 Chem Pert

Set type: genes differentially expressed after treatment with a drug or compound
Resource: https://clue.io/

Up-regulated or higher (25):
ZNF232 PTBP2 AAGAB IPO7 ITGA4 BMP3 ETNK1 ZZZ3 STK10 ANKRD26 BHMT2 ANK2 KLF3-AS1 HS3ST1 VPS26C GJB5 ASPN JPT2 RASGRP2 IGHM ATP9B IGFBP1 DDX19A ZZEF1 INO80B

Down-regulated or lower (20):
ABHD2, ACAD8, ADAMTS2, AP1M2, ASIC2, ATP11A, ATP12A, C19orf53, CD46, COPZ2, CUL9, DOCK9, ETV5, FCAR, HDGFL3, HPRT1, INTS3, NUDT21, SPAG7, TCF3
